CRCGN014_HEPG2_3H:O05
Homo sapiens, Harmonizome dataset Carcinogenome Chemical Perturbation Carcinogenicity Signatures

beta-carotene 20.2 um perturbation at 3 h in HEPG2 (Carcinogenome)

Set type: small molecule perturbation
Association: gene-small molecule perturbation associations by differential expression of gene following small molecule perturbation
Measurement: gene expression by L1000 assay

Increased expression (42):
DDIT4, HSPA1A, HMOX1, CXCL2, ABHD4, BAG3, HSPA1B, LPAR2, TXNRD1, TRIB3, DNAJB1, PNKP, MTHFD2, ABCC5, ABL1, INPP4B, LCN2, PRR15L, CYCS, ADGRE5, UBQLN2, CASP2, CCL2, DNAJB2, NPDC1,
PCK2, CHN1, PAF1, FCHO1, SKIC8, ZNF473, SQSTM1, ZNF589, CGRRF1, NOSIP, HLA-DRA, SFTPB, SATB1, KEAP1, TIMP2, TIAM1, ABCB6

Decreased expression (36):
VAT1, LDHD, IARS2, CDC20, NGRN, FGFR4, ISOC1, ADI1, TXNDC9, NFKBIA, DNAJA3, HSD17B11, AZGP1, MAPK13, CD320, DHRS7, IER3, TLR4, ARID5B, ACAA1, SLC35F2, OXA1L, PAFAH1B3, ZNF274, COG2,
HERPUD1, GTF2A2, KDM3A, SLC2A4RG, ICAM3, YTHDF1, LSM5, ID2, RFC2, GALE, CCDC86
